Ribociclib
Homo sapiens, Harmonizome dataset DeepCoverMOA Drug Mechanisms of Action

Link: https://pubchem.ncbi.nlm.nih.gov/compound/44631912
Set type: drug perturbation
Association: gene-small molecule associations by differential expression of gene following small molecule perturbation
Measurement: protein expression by mass spectrometry

High expression (99):
- TNFRSF6B (TNF receptor superfamily member 6b)
- CCND1 (cyclin D1)
- ALDH3B1 (aldehyde dehydrogenase 3 family member B1)
- CYBA (cytochrome b-245 alpha chain)
- CLSTN3 (calsyntenin 3)
- RBL2 (RB transcriptional corepressor like 2)
- CYP24A1 (cytochrome P450 family 24 subfamily A member 1)
- TFDP2 (transcription factor Dp-2)
- SGSH (N-sulfoglucosamine sulfohydrolase)
- CDK4 (cyclin dependent kinase 4)
- PDCD4 (programmed cell death 4)
- TNS4 (tensin 4)
- LTBP3 (latent transforming growth factor beta binding protein 3)
- L1CAM (L1 cell adhesion molecule)
- SEMA3B (semaphorin 3B)
- GATA2 (GATA binding protein 2)
- TJP3 (tight junction protein 3)
- MKNK2 (MAPK interacting serine/threonine kinase 2)
- TRIM2 (tripartite motif containing 2)
- BCOR (BCL6 corepressor)
- CDK6 (cyclin dependent kinase 6)
- SCG2 (secretogranin II)
- FBXL8 (F-box and leucine rich repeat protein 8)
- SEMA4G (semaphorin 4G)
- CUL7 (cullin 7)
- CPA4 (carboxypeptidase A4)
- SUSD2 (sushi domain containing 2)
- TST (thiosulfate sulfurtransferase)
- ASIC1 (acid sensing ion channel subunit 1)
- MSRB2 (methionine sulfoxide reductase B2)
- SYNPO (synaptopodin)
- NR4A2 (nuclear receptor subfamily 4 group A member 2)
- EVPL (envoplakin)
- DHRS1 (dehydrogenase/reductase 1)
- NRBP2 (nuclear receptor binding protein 2)
- SEMA3C (semaphorin 3C)
- PPL (periplakin)
- LARGE2 (LARGE xylosyl- and glucuronyltransferase 2)
- SULT1A1 (sulfotransferase family 1A member 1)
- GLRX (glutaredoxin)
- MSLN (mesothelin)
- TSPAN3 (tetraspanin 3)
- BAIAP3 (BAI1 associated protein 3)
- TM7SF2 (transmembrane 7 superfamily member 2)
- SIDT2 (SID1 transmembrane family member 2)
- MROH6 (maestro heat like repeat family member 6)
- IGFBP6 (insulin like growth factor binding protein 6)
- TMC4 (transmembrane channel like 4)
- ARSD (arylsulfatase D)
- CEMIP (cell migration inducing hyaluronidase 1)
- PTGES (prostaglandin E synthase)
- PAQR7 (progestin and adipoQ receptor family member 7)
- MVP (major vault protein)
- CUL9 (cullin 9)
- LYRM1 (LYR motif containing 1)
- NEBL (nebulette)
- RMDN2 (regulator of microtubule dynamics 2)
- RASAL1 (RAS protein activator like 1)
- DISP2 (dispatched RND transporter family member 2)
- PCMTD2 (protein-L-isoaspartate (D-aspartate) O-methyltransferase domain containing 2)
- LAMB2 (laminin subunit beta 2)
- NPTXR (neuronal pentraxin receptor)
- ABAT (4-aminobutyrate aminotransferase)
- SLC43A2 (solute carrier family 43 member 2)
- PCDH1 (protocadherin 1)
- PLCD1 (phospholipase C delta 1)
- OPTN (optineurin)
- THSD4 (thrombospondin type 1 domain containing 4)
- SERPINB1 (serpin family B member 1)
- MIMS2 (mitochondrial inner membrane structural 2)
- IFIH1 (interferon induced with helicase C domain 1)
- CD63 (CD63 molecule)
- FBXL2 (F-box and leucine rich repeat protein 2)
- CCNE1 (cyclin E1)
- SYTL1 (synaptotagmin like 1)
- PLD1 (phospholipase D1)
- CMIP (c-Maf inducing protein)
- TPRG1L (tumor protein p63 regulated 1 like)
- DOCK4 (dedicator of cytokinesis 4)
- TTC38 (tetratricopeptide repeat domain 38)
- DENND5B (DENN domain containing 5B)
- FBXW8 (F-box and WD repeat domain containing 8)
- TDG (thymine DNA glycosylase)
- GALT (galactose-1-phosphate uridylyltransferase)
- PLEKHB1 (pleckstrin homology domain containing B1)
- CTH (cystathionine gamma-lyase)
- ZER1 (zyg-11 related cell cycle regulator)
- DNASE1L1 (deoxyribonuclease 1 like 1)
- AHNAK2 (AHNAK nucleoprotein 2)
- SLC67A1 (solute carrier family 67 member 1)
- PIK3CD (phosphatidylinositol-4,5-bisphosphate 3-kinase catalytic subunit delta)
- CHKB (choline kinase beta)
- GPRC5A (G protein-coupled receptor class C group 5 member A)
- SPATA20 (spermatogenesis associated 20)
- GNPAT (glyceronephosphate O-acyltransferase)
- TOM1L2 (target of myb1 like 2 membrane trafficking protein)
- DENND3 (DENN domain containing 3)
- LRRC41 (leucine rich repeat containing 41)
- ELMO3 (engulfment and cell motility 3)

Low expression (100):
CHAC1, ZSCAN32, PRR11, MKI67, KIF20A, TOP2A, SLF1, MYO3A, KIF2C, PTTG1, CDCA8, PCLAF, SLC7A1, ATAD2, AURKB, DEPDC1B, FAM111B, SKA1, KNL1, WDR76, INCENP, PLK1, KIF11, SUV39H1, NUF2,
BIRC5, UBE2S, CDCA3, UHRF1, SKA2, RACGAP1, RAD51AP1, TYMS, CDCA2, PHF19, CCNB2, PBK, SHCBP1, H1-2, HELLS, CDKN3, NDC80, KIF23, ASPM, NUSAP1, H1-6, ITGB3BP, HJURP, DLGAP5, RRM2,
ESPL1, ARHGAP19, CENPF, CENPU, CENPP, GAS2L3, CCNB1, CKAP2L, RGS3, SMTN, HMMR, KIF18B, DNPH1, ARHGAP11A, SGO1, AZIN1, MIS18BP1, H1-3, CCNA2, DONSON, KNSTRN, CENPQ, CDC45, PRC1, USP37,
TROAP, UBE2T, CHEK1, ZWINT, KIF22, MCM10, H3C1, CLSPN, PSRC1, GMNN, AEN, IFRD1, SKA3, FOSL1, MAFF, CIT, BRCA1, GTSE1, GIN1, SPAG5, KIF20B, H1-4, H2BC20P, ANLN, DCLRE1A
